Glasdegib_A-427
Homo sapiens, Harmonizome dataset Tahoe Therapeutics Tahoe 100M Perturbation Atlas

Glasdegib perturbation in A-427 cell line (Tahoe Therapeutics)

Set type: drug perturbation
Association: gene-drug perturbation associations by differential expression of gene following drug perturbation
Measurement: gene expression by RNA-seq

Increased expression (100):
- SLC2A3 (solute carrier family 2 member 3)
- ERRFI1 (ERBB receptor feedback inhibitor 1)
- HSP90AB1 (heat shock protein 90 alpha family class B member 1)
- CPOX (coproporphyrinogen oxidase)
- AREG (amphiregulin)
- NPM1 (nucleophosmin 1)
- CCNL1 (cyclin L1)
- NEK7 (NIMA related kinase 7)
- EGLN1 (egl-9 family hypoxia inducible factor 1)
- ZNF292 (zinc finger protein 292)
- ARHGAP12 (Rho GTPase activating protein 12)
- LUC7L3 (LUC7 like 3 pre-mRNA splicing factor)
- EPHA6 (EPH receptor A6)
- NDUFV2 (NADH:ubiquinone oxidoreductase core subunit V2)
- THOC1 (THO complex subunit 1)
- UBA6 (ubiquitin like modifier activating enzyme 6)
- RB1CC1 (RB1 inducible coiled-coil 1)
- PPP2R2A (protein phosphatase 2 regulatory subunit Balpha)
- MED13L (mediator complex subunit 13L)
- YEATS2 (YEATS domain containing 2)
- OXR1 (oxidation resistance 1)
- CDK19 (cyclin dependent kinase 19)
- BRWD1 (bromodomain and WD repeat domain containing 1)
- CLDND1 (claudin domain containing 1)
- OGA (O-GlcNAcase)
- PNN (pinin, desmosome associated protein)
- BIRC2 (baculoviral IAP repeat containing 2)
- TFG (trafficking from ER to golgi regulator)
- GASK1B (golgi associated kinase 1B)
- PJA2 (praja ring finger ubiquitin ligase 2)
- KDM3A (lysine demethylase 3A)
- MGAT4C (MGAT4 family member C)
- MYL6 (myosin light chain 6)
- PUM2 (pumilio RNA binding family member 2)
- CEP192 (centrosomal protein 192)
- RNF145 (ring finger protein 145)
- ANKRD36 (ankyrin repeat domain 36)
- MLLT10 (MLLT10 histone lysine methyltransferase DOT1L cofactor)
- ETNK1 (ethanolamine kinase 1)
- PNISR (PNN interacting serine and arginine rich protein)
- ARRDC3 (arrestin domain containing 3)
- CHD1 (chromodomain helicase DNA binding protein 1)
- AKAP9 (A-kinase anchoring protein 9)
- ZBTB20 (zinc finger and BTB domain containing 20)
- RICTOR (RPTOR independent companion of MTOR complex 2)
- PDK4 (pyruvate dehydrogenase kinase 4)
- PCBP2 (poly(rC) binding protein 2)
- NCKAP1 (NCK associated protein 1)
- SETD5 (SET domain containing 5)
- MATR3 (matrin 3)
- ADAM17 (ADAM metallopeptidase domain 17)
- SET (SET nuclear proto-oncogene)
- CAMTA1 (calmodulin binding transcription activator 1)
- PIK3CA (phosphatidylinositol-4,5-bisphosphate 3-kinase catalytic subunit alpha)
- CXADR (CXADR cell adhesion molecule)
- ADAM9 (ADAM metallopeptidase domain 9)
- POLR2B (RNA polymerase II subunit B)
- TNRC6A (trinucleotide repeat containing adaptor 6A)
- ATP11A (ATPase phospholipid transporting 11A)
- KMT2E (lysine methyltransferase 2E (inactive))
- KMT2C (lysine methyltransferase 2C)
- EIF3A (eukaryotic translation initiation factor 3 subunit A)
- CAMKMT (calmodulin-lysine N-methyltransferase)
- CASC3 (CASC3 exon junction complex subunit)
- BCAS3 (BCAS3 microtubule associated cell migration factor)
- KLHL24 (kelch like family member 24)
- SEC23A (SEC23 homolog A, COPII component)
- ATP2C1 (ATPase secretory pathway Ca2+ transporting 1)
- SUCO (SUN domain containing ossification factor)
- CNOT4 (CCR4-NOT transcription complex subunit 4)
- GPBP1 (GC-rich promoter binding protein 1)
- PICALM (phosphatidylinositol binding clathrin assembly protein)
- TXNRD1 (thioredoxin reductase 1)
- MIER1 (MIER1 transcriptional regulator)
- ELP2 (elongator acetyltransferase complex subunit 2)
- KDM6A (lysine demethylase 6A)
- PLK2 (polo like kinase 2)
- COG5 (component of oligomeric golgi complex 5)
- AFDN (afadin, adherens junction formation factor)
- RPL3 (ribosomal protein L3)
- CDC73 (cell division cycle 73)
- DDB2 (damage specific DNA binding protein 2)
- RBM26 (RNA binding motif protein 26)
- PPP1R12B (protein phosphatase 1 regulatory subunit 12B)
- MBD5 (methyl-CpG binding domain protein 5)
- SRSF11 (serine and arginine rich splicing factor 11)
- PPP1CB (protein phosphatase 1 catalytic subunit beta)
- PDE4B (phosphodiesterase 4B)
- KIF5B (kinesin family member 5B)
- MARF1 (meiosis regulator and mRNA stability factor 1)
- BIRC3 (baculoviral IAP repeat containing 3)
- VMP1 (vacuole membrane protein 1)
- TENT2 (terminal nucleotidyltransferase 2)
- SLC49A4 (solute carrier family 49 member 4)
- GOLGA4 (golgin A4)
- PER1 (period circadian regulator 1)
- PTPRZ1 (protein tyrosine phosphatase receptor type Z1)
- BIRC6 (baculoviral IAP repeat containing 6)
- ERBB4 (erb-b2 receptor tyrosine kinase 4)
- STYK1 (STY kinase 1)

Decreased expression (100):
VIM GAPDH NLGN1 SEMA3A SCD TMSB10 ACTG1 SMURF2 HMGA2 HSP90AA1 PCDH7 PDE4D RAB7A TPT1 CUBN MYL12B ALDH1A1 FTL ZNF804A JMJD1C EHBP1 RPL35A EGR1 MKI67 PITPNC1
TPI1 HSP90B1 CALR PTMA CCND1 ADIPOR2 RASAL2 RIMS2 ROBO2 HSPA5 IFIH1 TUBA1B KPNB1 SMC4 SRGAP1 DLC1 NAP1L1 LRRTM4 LOC102724023 ASPH ERC1 VDAC1 RPS27A CANX CUX1
EIF4G3 GNB1 RPS8 NHSL1 CMIP SERPINB2 AHNAK SLC7A11 GNAS LOC112694756 PRDX1 ERO1A RPLP1 MSRB3 ANKRD12 HMGA1 S100A10 RPL19 MAP1B DST YAP1 HSPB1 TPM4 AGAP1 YWHAB
VTI1A LDHA TAS2R14 EDARADD AFF4 MACF1 GCG BRI3BP AKAP12 S100A6 CSMD3 DPYD RPL34 YBX3 MYL12A NAV3 TFPI TUBB INTS6 CDH12 RPL37 L3MBTL4 ZSWIM6 CLDN1 RPS24
